PNPO
Homo sapiens, Harmonizome dataset LINCS L1000 CMAP CRISPR Knockout Consensus Signatures

pyridoxamine 5'-phosphate oxidase. The enzyme encoded by this gene catalyzes the terminal, rate-limiting step in the synthesis of pyridoxal 5'-phosphate, also known as vitamin B6. Vitamin B6 is a required co-factor for enzymes involved in both homocysteine metabolism and synthesis of neurotransmitters such as catecholamine. Mutations in this gene result in pyridoxamine 5'-phosphate oxidase (PNPO) deficiency, a form of neonatal epileptic encephalopathy. [provided by RefSeq, Oct 2008] (NCBI Entrez Gene Database, 55163)

Link: https://ncbi.nlm.nih.gov/gene/55163
Set type: gene perturbation
Association: gene-gene associations by differential expression of gene A following perturbation of gene B
Measurement: gene expression by L1000 assay

Increased expression (250):
RPS4Y1 PCNA KDM5D EIF1AY PTCH1 HOPX IGFBP5 RAI14 MGP MYBPC1 SIRT3 S100P IGFBP2 NEDD9 LYZ AMIGO2 FBN2 SPARC SLC5A6 ADM LMNB1 NR2F1 SCGB1A1 SOBP DLK1
VDAC1 SLC35F2 COL4A2 FOXF1 FGFR3 KRT5 ALDH3A1 BGN CRYBG1 VWF KIF20A COL4A3 PAPSS1 BHLHE41 MMP9 CEACAM5 ATP11B MMP7 SNX5 MSMB TACSTD2 SCD POU2AF1 GABRP FSTL1
PGGHG HELLS TLE4 TNS3 SDC1 AKR1B10 PGD HMGCS2 ALDH5A1 KLK11 RRBP1 ALCAM SERPINB5 HSD17B4 COL1A2 TMSB15A ID1 COL4A1 LIMCH1 PDLIM3 ATP2A2 ST6GAL1 CLCA2 PTPRK CSF2RB
SOX9 NBEA CPS1 LIMA1 TPM2 TOR3A MYBL1 DDX3Y ACACA WFDC1 ACTA1 S100A8 PAX5 FBXW2 IDH2 ACTA2 SERPINB3 SEC14L1 LPCAT1 TGM2 STK39 NASP SPEN MTUS1 PYGB
ZNF185 MUC5B PPP1R3C CHST15 RHOB SPRR3 GSTP1 TP63 MCM6 ATP1A2 HNRNPA3 FASN WEE1 CLIC3 TTC3 NR2F2 SNCAIP RPS6KA5 COL4A6 CETN2 S100A12 TRAF3 EZR ADORA2B ZMYM2
LIG1 DHRS3 NTRK2 MAOA HNRNPL COL6A3 A2M SRC MYOF KCNN4 SPOCK1 MYH10 S100A7 MEF2C PTHLH MME TRIM29 NUSAP1 CAMK2N1 LOXL2 ELP1 LTB ADD3 KANK1 PKIA
FERMT1 DHFR TNNC1 CAMP PLCG1 TSPAN1 CNTRL DPYSL3 SLC23A2 ACTG2 SERPINE2 CEP55 PROM1 ACD NOTCH3 ADAM9 TTN FHL1 DNAJB6 CCN2 NEBL BRD3 PSIP1 MAL KRT13
WNT5A BIN1 CST7 TOX MYL2 DKK3 KIF11 IGFBP4 AKAP1 ABHD2 AQP3 NFATC3 CKM TBX3 COL2A1 SH2B2 TCAF1 CAB39 KDM1A FBP1 KCNJ15 PRDX1 RASSF2 DESI1 CD9
TNNI2 GPI HILPDA UCHL1 AKR1C3 ANXA1 TMEM100 CSRP3 PRPF4 COL7A1 ALDH1A1 KYNU P3H2 OLFM4 COL6A1 HSDL2 RARRES1 FBXO21 SLPI TACC1 SFRP1 FARP1 ACAA1 NQO2 EPHB2
DVL3 CRISP3 BTBD3 SFTPA2 RXRA AKR1C1 H2AZ2 CCP110 ADAM19 ACTC1 PDE9A MT1X CEACAM6 CBX1 KCNJ16 AMPD3 CYTL1 S100A11 LPP SKP2 MYL11 LDB3 CD247 ARID5B SEC14L2

Decreased expression (250):
XIC, IFI27, IFIT1, RNPS1, PAK1, IFI44L, MFAP5, ISG15, COL11A1, ESR1, CXCL14, MX1, MAN1A1, CFB, IFI44, IFIT3, HERC6, CXCL11, RSAD2, CGRRF1, OAS1, EGR3, NPY1R, TNFAIP6, AP1S2,
STK26, THBS1, GATA6, ARPP19, LRRC15, PTGER3, CXCL10, OAS2, WT1, CCL8, SFRP4, AHNAK2, DCLK1, AAMDC, ASPN, F2RL1, CD36, CLGN, FOSL2, MAFB, MOCOS, MS4A6A, PRDX2, CPVL, NR4A2,
PYCARD, F13A1, DCN, GREM1, GCH1, XAF1, TDO2, CYBRD1, HERC5, PEG3, OLFML3, TENT5A, CAVIN3, RNF139, SERPINI1, CPB1, THBS2, IFI35, BST2, CHIC2, ARMCX1, USP6NL, MARCHF3, DNAJC12, DYRK3,
STEAP1, SCG5, ENPP1, ECM2, SUCO, TNFSF4, EPYC, PLXNC1, OSER1, MX2, ADAMTS5, CHAC1, ABCA8, KHDRBS3, MIR22HG, GULP1, PDLIM4, DPYD, TSPYL5, COL10A1, CLEC2B, PFDN4, ST6GALNAC5, UBE2E1, TOX3,
SST, GFPT2, HSPA1A, STK10, RAP1GAP2, MRPS30, NELL2, C3orf52, ARL4A, AHR, LSM5, DCTN4, GNAS, STAM, RIGI, CXCL12, H1-0, CTH, SLC19A2, ZFPM2, GAS6, MAP1LC3B, SF3B5, TMEM158, ASS1,
CRBN, OAS3, SPINK1, PTS, NSG1, NVL, IRF9, PRKAR2B, PPP1R15A, IFI6, GCG, ZWILCH, PITX3, TSPYL1, SCAND1, MBL2, SMC1A, LMCD1, MS4A4A, GBP2, REPS2, EVI2A, FAM117A, TLR7, WTAP,
STX4, PHYH, GOLT1B, HLA-DPA1, MED21, CHST12, SLFN12, AGTR1, FNDC3A, BANP, IFIT2, TAC1, NR1D2, H2BC12, CCL11, HIPK3, IRX5, RARRES2, IL6, PSMA6, RCHY1, ATF3, CLDN1, ADRA2A, ANKRD10,
FAM110B, MYO1B, CCL13, MXRA5, FGL2, BAG2, RIPK2, COMP, CTSK, EMX2, UBFD1, DDX11, SIAH2, SAMHD1, MCTP1, OASL, OMD, DDIT3, ETS2, GAB2, CLIC2, GARS1, CNIH4, SERPINA5, IL6ST,
CCL4, ANK2, ADGRL4, ZNF165, OGFRL1, STMN2, BEX4, CCR2, PLAT, MT1M, DHRS2, IFIH1, MEX3C, C1D, DPM1, ATP5F1C, FGFR1, CCL20, GNG11, EGR1, SMPDL3A, PDGFRL, JMJD6, ACSS3, BEX3,
MYO5A, TENT5C, PEA15, FRS2, SCUBE2, ALG8, ELOB, CCL14, TFPI2, HSPA6, KDM6A, PDZD2, LY96, COL14A1, PTP4A1, EIF1AX, EMC3, CX3CR1, VLDLR, HAL, PDCD10, RGS1, CXCR4, NAV3, NLGN4X
